# Lysine-Specific Demethylase Androgen-Independent Pca GSE57078 1

Organism: Homo sapiens
Source: Enrichr library RNAseq Automatic GEO Signatures Human
Set type: genes differentially expressed between conditions of a GEO RNA-seq study

Up-regulated or higher (250):
AC009950.1, AC023908.1, AC068279.3, ACSF2, ACSS2, ACVR1, ACVR1B, AFAP1, AGPAT3, AHCYL2, AKT2, AMFR, ANGEL1, ANK2, ANXA4, ARFGAP2, ARHGAP1, ARHGEF11, ARL6IP1, ARL6IP5, ARMC9, ARV1, ASB13, ATP13A3, ATP9A,
BMI1, BMP3, C17orf58, C4orf46, C5, C6orf120, C8orf82, CACHD1, CADM2, CAV2, CDC42SE2, CDC50B, CDH1, CDH3, CDK18, CERS2, CHERP, CHRM3, CILK1, CLDN12, CLSTN1, CMTM4, COL4A5, COL5A2, CPOX,
CREB3L1, CSRNP3, CYP51A1, DEXI, DGAT1, DHCR7, DNAAF3, DNAJB14, DNAJC8, DNPH1, DOCK6, DUSP3, E2F5, EDEM1, EFR3A, EIF3I, EPB41, ERI3, ESRP1, F2R, F2RL1, FAM20A, FHIP2A, FKBP14, FKTN,
FOXN3, FRAT2, GABARAP, GALNS, GALNT2, GBA2, GNA12, GNG10, GPC4, GRINA, GSS, GSTK1, H6PD, HACL2, HDAC3, ICAM1, IFIT2, IFITM2, IL6R, IQGAP2, KDR, KMT5A, LAD1, LIPA, LOXL1,
LPCAT3, LRPPRC, MAL2, MAN2A2, MAP3K5, MBP, MCTP1, MCTP2, MEGF9, MET, MIPEP, MLF2, MLX, MMP1, MMP13, MMP23A, MSMP, MT-CO1, MT-ND4, MT-ND4L, MTATP6P1, MTHFR, MTMR2, MUC13, NAA60,
NADK2, NBEAL2, NCOA7, NELL2, NIPA1, NONO, NT5DC2, OPN3, OTUB2, PAM, PARVB, PCCB, PEG10, PFKM, PGAP6, PGD, PGM5, PI4KA, PIAS3, PIK3R2, PKIB, PKN1, PNPLA6, PPM1H, PPP1R9A,
PPP1R9B, PRAC1, PRDM8, PROKR1, PSKH1, PSMD3, PSME1, PTPN3, PTPRD, PXN, PYGO1, R3HDM2, RAB3D, RABGAP1, RBMS2, RDH10, REG4, RELN, RESF1, RGPD6, RNF220, RNF4, ROBO1, RP11-903H12.5, RPA1,
RPIA, RPS6KA6, SAMD12, SAMM50, SBNO1, SCAMP3, SENP3, SESN3, SF3B5, SGSH, SHISA3, SIDT2, SLC11A2, SLC12A2, SLC18B1, SLC25A6, SLC31A1, SLC33A2, SLC35F2, SLC35F5, SLC43A1, SLC45A3, SLC4A11, SLC6A8, SLC7A11,
SLC7A2, SLC7A6, SMARCD2, SMPDL3B, SMYD5, SNX30, SPARC, SPINK5, SPINT1, SPOPL, ST6GAL1, STEAP3, STYX, SYDE1, TBC1D15, TEAD2, TENM1, TEX2, TGFBR1, TJP3, TLL1, TM7SF3, TMEM134, TMEM147, TMEM150A,
TMEM205, TMEM41A, TMEM9, TNPO2, TOMM22, TOP1MT, TRIM14, TXNDC5, UCKL1, UNC13B, UPF1, UQCR10, USP22, USP54, UTS2B, VTI1B, WIPF3, WSB2, WWP2, WWTR1, ZBTB44, ZFYVE16, ZNF704, ZNF74, ZNG1F

Down-regulated or lower (250):
ABHD5, ABLIM3, ABTB3, AC004381.6, ACOT7, ADCY7, ADIRF, ADM, AIFM2, AKAP12, ANGPTL4, ANLN, ANXA1, ANXA2, ANXA3, ARHGAP31, ARHGEF4, ARPC5, ARSJ, ASPM, ATP2B4, AURKA, B3GNT5, B4GALNT1, BAG3,
BLVRB, BMAL2, BMP6, BNIP3, BNIP3L, BRCA1, BTG1, C12orf75, C18orf32, C2CD2, CA9, CALM1, CBX1, CCT4, CD68, CDH11, CEMP1, CEP55, CIT, CKAP2L, CLDN4, CRIP2, CSF1, CTSL, CTXN1,
CXCR4, DBNDD2, DENND2A, DFFA, DNER, DNM1, DNTTIP1, DRAP1, DTL, DYRK2, E2F7, EEIG2, EIF4EBP2, EN1, ENO2, ERCC6L, ESPL1, ETS1, EVA1A, FAM219A, FBN1, FEN1, FLNA, FOSL1, FOSL2,
FOXL1, FRMD3, FSCN1, FST, FSTL1, FXYD5, FYN, FZD8, GADD45A, GBE1, GCLM, GGH, GINS4, GJB2, GJB3, GLO1, GNB4, GNPNAT1, GPAA1, GPAT3, GPC1, GREB1L, GTPBP3, H2AX, H2AZ1,
HAUS6, HAUS8, HEY1, HJURP, HMGA2, HMGB2, HMMR, HMOX1, ID1, ID2, IFFO2, IGFBP4, IQGAP3, ISG20, ITGA2, ITGA5, JUN, KCNK1, KCNMA1, KDM1A, KIAA0319, KIF14, KIFC1, KITLG, KLF6,
LHFPL2, LIMCH1, LMLN, LMNA, LMNB1, LOXL2, LRP8, LRRC45, LRRC8C, LSM4, MALL, MANF, MAP4K4, MAPK6, MBOAT2, MCM5, MDK, MKI67, MRFAP1, MSH6, MT2A, MYLK, MYO5A, NDRG1, NEFL,
NR1D1, NT5E, NUSAP1, NXPE3, OTUD4, OTULINL, P2RY2, P4HA2, PAIP2, PALLD, PANX2, PCDH7, PCOLCE2, PDLIM7, PFDN4, PFKFB3, PFKFB4, PFKP, PGK1, PGM2L1, PHLDA1, PHTF1, PI3, PIR, PKP1,
PLAT, PLEK2, PLIN2, PLLP, PLS3, PODXL, PPARD, PPIF, PSMA4, PSMA7, PSMC1, PSMC2, PSMC5, PSPH, PTPN12, RAB23, RAB5IF, RECQL, REX1BD, RIMKLA, RNF138, RRM1, RRM2, RRP1, RWDD1,
S100A10, SDC1, SDHC, SEMA3B, SEMA4B, SERPINE2, SF3B6, SLC2A1, SLCO4A1, SNAI2, SNTB2, SPHK1, SPOCD1, STMN1, SULF2, TACC3, TALDO1, TBCA, TBX2, TCF19, TFPI2, TMEM154, TMEM200C, TMX1, TNC,
TNFRSF10A, TNXB, TOP2A, TPM1, TPM3, TPM4, TPX2, TRIP13, TRNP1, TUBB6, TXN, TXNRD1, UBE2C, UBE2T, UNKL, VEZT, VLDLR, WDR1, WDR54, WEE1, WNT7B, YOD1, ZNF185, ZNF367, ZWINT

Study: GSE57078
